Set: Napelline
Species: Homo sapiens
Database: Enrichr library LINCS L1000 Chem Pert Consensus Sigs
Set type: genes differentially expressed after treatment with a drug or compound
Resource: https://maayanlab.cloud/sigcom-lincs/#/Download

Up-regulated or higher (244):
ABCB1, ACAT2, ADD3, AHNAK2, AIMP2, AK4, ALDH3A1, ALG8, ANXA3, AP1S2, AQP1, AREG, ATP6V1C1, ATP6V1D, AXL, BBOX1, BCL11A, BMP4, BTG3, CA2, CALML3, CAMK2N1, CAPRIN1, CASP1, CAV1,
CBR3, CCN2, CCNA1, CCNE2, CCR2, CD59, CD9, CDC42EP3, CDCA4, CEACAM1, CEACAM5, CEACAM6, CHMP4A, CHRDL1, CHST15, CKS2, CLCA2, CLCA4, CLEC2B, CLTB, CLU, CNN3, CPA3, CPE, CRABP2,
CREB1, CRNN, CST1, CTSK, CTSO, CTSZ, CXADR, CXCL11, CXCL12, CXCL13, CXCL14, CYBRD1, CYCS, CYP4B1, CYTIP, DAD1, DBN1, DCBLD2, DKK1, DSG3, DSP, DUSP1, EAPP, ECM1, EGF,
EIF5A, ELK3, EMC3, EMP1, EMP2, EMP3, EPCAM, ESRP1, EXPH5, F2RL1, FABP1, FABP4, FADS2, FBLN1, FERMT1, FEZ2, FGFBP1, FHL1, FJX1, FKBP10, FLT3, FMO2, FOSL1, G3BP1, G3BP2,
GAS6, GASK1B, GJA1, GLIPR1, GPATCH8, GPM6B, GPRC5A, GPX3, GSTM3, GTF2H5, GUCY1A1, HAT1, HBB, HIPK3, HNRNPAB, HSBP1, ID1, IFI27, IFIT1, IFITM3, IL6ST, ITFG1, ITGA2, ITGA4, ITGA6,
IVL, JUN, KCNK12, KLK10, KLK11, KLK12, KLK5, KLK7, KRT14, KRT15, KRT16, KRT19, KRT5, KRT6A, KRT6B, LAMP3, LAP3, LAPTM4B, MALL, MAP7, MAPK1, MAT2B, MATN2, ME2, MICAL2,
MMP10, MMP12, MRPL42, MSMO1, MX1, MYLK, NEBL, NFE2L2, NIP7, NOP16, NOX1, NT5E, NTS, PAK1, PCP4, PDZK1IP1, PEA15, PERP, PGAM1, PHACTR2, PHLDA1, PIP, PLAC8, PLAT, PLAU,
PLEK2, POLR2I, PPIF, PRNP, PRPF40A, PSMF1, PTP4A1, PUF60, QPCT, RDH11, RFC2, RFWD3, RHCG, RNF146, RNF43, ROBO1, ROCK2, RPL26L1, RSAD2, S100A2, S100A7, S100A8, S100A9, SCGB2A2, SCUBE2,
SELENOP, SERPINB5, SERPINE2, SERPINI1, SESN1, SFRP1, SFRP4, SKAP2, SLC16A1, SLC19A1, SLC39A4, SLC47A1, SMARCA1, SPARCL1, SPINK5, SPINT2, SPRR1A, SPRR1B, SPRY2, SRC, STEAP1, TFAP2A, TGFBR2, TIMP3, TM4SF1,
TMEM158, TOX3, TRIM29, TSPAN5, TSPAN7, TSPYL1, TXNDC9, UBE2C, UCHL1, UGT2B28, UTP14A, VSNL1, YAP1, ZFP36L1, ZHX2, ZNF165, ZNF185, ZNF652, ZSCAN31

Down-regulated or lower (248):
ABCC5, ACTA1, ADA2, ADCY1, ADGRL2, AGAP1, AGR2, AGRN, ALOX5AP, ANAPC5, ANKRD10, ANKRD36, APOB, ARHGEF7, ARMCX2, ARMCX3, ARMCX6, ASNS, ASS1, ATP2B1, BASP1, BBS4, BCHE, BCL2L2, BCL3,
BGN, BTBD3, BZW2, C5AR1, CADM1, CAPN2, CCDC102B, CCL20, CCL4, CCL5, CCN3, CD4, CD55, CDK19, CEBPD, CHD4, CHST2, CIB1, CLDN10, CLDN7, CLEC11A, CNDP2, COL16A1, COL9A2, COPG1,
CP, CRP, CSRP1, CXCR5, CYFIP2, DAPK1, DDAH1, DMXL2, DNAJB2, DROSHA, DUSP2, DYNC1H1, EBI3, ELP1, ENC1, ENTPD4, EPN2, EXOC7, F3, FAM50A, FBP1, FBXL12, FEZ1, FKBP11, FLOT2,
FMO3, FOXG1, FOXO1, FRY, FURIN, FXR2, GALNT2, GAP43, GATA3, GATM, GCH1, GNAS, GNE, GNLY, GOLGA2, GOLGA8A, GOLM1, GRHPR, HAL, HAMP, HIP1R, HMG20B, HOXC10, HOXC6, HSD17B2,
HSPA1A, HYOU1, IFI30, IFT20, IL32, IL6, INHBE, INSR, IRF3, IRS2, ITM2C, JMJD6, KBTBD11, KCND3, KDM5A, KIF13B, KIF1A, KLHL41, KLRF1, KRT7, LIMCH1, MAGEA12, MAGEA3, MAGEA6, MAMLD1,
MAOB, MAP1A, MAT2A, MET, MICALL2, MID1IP1, MKNK1, MLF2, MSX1, MUC16, MUC5B, MYBPC1, MYDGF, MYL1, MYOT, MYRF, NBEA, NCALD, NDRG1, NDUFV2, NFAT5, NLGN4X, NNMT, NOTCH3, OBSL1,
OFD1, OLFM1, PCNA, PCSK5, PDE4A, PDE4DIP, PER1, PFKFB3, PFN2, PGF, PIN1, PKM, PLAAT3, PLD3, PLLP, PLOD1, PLXND1, PMP22, POLR1D, PPP1R16B, PRKCSH, PRUNE2, PTGS2, PTN, PTPRM,
RAB33A, RASGRP1, RGS16, RGS3, RNF167, RNMT, RPA1, RPS6KA2, RSRC1, RTN2, RYR1, SCG5, SCNN1A, SEC24A, SEC24D, SEL1L3, SGK1, SH3GLB2, SHTN1, SKP2, SLC19A2, SLC25A13, SLC33A1, SLC4A4, SLN,
SND1, SPEN, SPINK1, SSX1, STAB1, STX1A, SYBU, TAOK3, TBL1X, TCTA, TDG, TENM1, TIMM9, TIMP1, TLE5, TMEM176A, TMEM176B, TMSB15A, TMT1A, TNFAIP2, TNNC2, TNNI2, TOX, TP53I11, TPCN1,
TPPP3, TRAF4, TREM1, TRIM13, TRPM4, TSPAN13, TSPAN15, TTN, UCP2, UGCG, VAMP1, VEGFA, VNN1, VWA1, WASL, WDR13, WDR7, ZBTB16, ZNF331, ZNF415, ZNF580, ZNF589, ZNF83
